# Sacubitril

Organism: Homo sapiens
Source: Enrichr library LINCS L1000 Chem Pert Consensus Sigs
Set type: genes differentially expressed after treatment with a drug or compound
Resource: https://maayanlab.cloud/sigcom-lincs/#/Download

Up-regulated or higher (246):
S100A2 CXCL14 BUB1 TTK HOMER1 SAT1 HAT1 KRT15 SPRR2B TMEM268 NUDT21 KRT7 LMO4 BTG3 GTF2H5 AK4 HERPUD1 HBB LAMP3 SAP30 SPCS1 FGFR4 PLPP1 UBQLN2 VWF
KRT5 MMP3 CYBRD1 FBXL12 ENPP2 VAMP8 IMPDH2 RCN1 DUOX2 LOX ALCAM ISG20 TMEM243 LSM5 EHF BCAT1 PPARG MYLIP TXN CST3 ACTA2 DEFB1 KCNJ16 RNASE1 FABP1
CASP4 CFD DCXR STAP2 ERAP2 SPARCL1 ROBO1 OLFM4 RAP1B RBM47 CSGALNACT1 GBP2 CX3CL1 CLIC3 EIF2S3 S100A10 GATA2 MRPS16 NR2F1 KANK1 CLCA4 S100A7 PEBP1 TBL1XR1 MMP12
KRT13 CSTA PFKL SDC2 LY75 SPRR1A MAP7 ADIRF STIMATE ID4 SFN CKS2 ATF3 TLR4 NDUFC1 PTGER4 PDK4 HMGCS2 CLDN8 MYLK HPGD DSG3 PRPF4 PCK1 CA4
CHN1 FHL1 DIO2 PDE4B KLF4 ARL4A ADD3 SLC27A2 NEDD9 FAM107A RASSF2 KCNJ15 FGFR2 CALCRL LIMCH1 PDE8B TNFSF10 GPD2 NTRK2 CEACAM1 GPX2 RHCG TP63 CCK TBX3
CAMK2N1 UBL5 LSM3 GOLT1B CAST CTSS FAIM LAPTM4B RAB21 CAVIN2 DAXX AKR1B10 PURA CBR3 VEGFC GLUD2 KCNJ2 MT1F ZNF395 FGF2 AHCY MAFB SI IFRD2 SPRR1B
ITGA6 AQP3 IL1RN KIF14 ANXA1 FABP4 LEPROT RABGAP1 PBX3 SET SRGN HEPH CPA3 KRT6A GLUD1 TMEM50B EMCN KRT8 PLAC8 IL7R CXADR APOLD1 FZD5 CRK CMPK1
SSBP1 RCAN1 HNMT TM4SF1 MCTS1 TACSTD2 GJA1 THBD TRIM29 GRAMD2B KRT20 DKK1 FGFR3 RPL36 ADAMTS1 CSRP2 TRIM14 GRB7 WIF1 SPRR3 IL15 PITX1 SIK1 CDC42 AQP1
LYZ GBP1 ZNF165 CA2 SLC26A3 CAV2 GPD1L TMPRSS2 KRT6B IDO1 SEMA6A POLR2I CXCL11 HSPA4 HEY1 SPINK4 SUV39H1 TFF1 CNN2 MARCKS ACE2 ARID5B BHLHE41 CYCS GNG11
CHMP6 BBOX1 SGK1 MALL TGIF2 PPA1 CLU HSBP1 TCIM MT1M OIP5 BASP1 PSCA KRT14 RPA3 CHEK2 ANOS1 TPM2 AREG ATP1B3 TPD52

Down-regulated or lower (242):
PXDN, CALCA, MLXIP, STAM, TSPAN15, MPZ, PLK2, PRUNE2, NPIPB3, NVL, PPOX, SPG7, BHMT2, PRKAR2B, APOD, HOXB6, STK26, PEG10, MLPH, SASH3, DEGS1, COL6A1, LAMB1, PGGHG, STUB1,
SLC3A2, NOTCH1, BPHL, SHB, PIKFYVE, KDM7A, MOXD1, ADGRG2, MAGED1, PPP1R1A, REC8, NCAM1, STEAP3, TRIO, FN1, RHOBTB3, KLC1, ATG4B, REEP1, ST6GAL1, UBR4, CTSA, ABCC10, COL9A2, RTN1,
ENO2, RGS17, MAGEA12, SCG5, MICAL1, FGG, MKNK1, ADD1, SIN3B, QPCT, BCHE, TAF2, CNPY3, ACSL1, TRAPPC3, PTK2B, SYBU, CAPRIN2, CX3CR1, HOXB7, DBN1, FLNC, GSE1, ANKRD10, TNS1,
RORA, ITPR3, HOMER3, FAM193B, SCG2, DLK1, GFPT2, PRKAR1A, ITGB2, HP, PROM1, ITGAM, DYNC1H1, HMGCS1, TUBB2B, ALOX5AP, DENND4B, FMOD, WDR7, LIF, IRS2, RUFY2, CILP, DERA, COL6A2,
CIT, TGFBI, FOXD1, CCL20, ENTPD4, PFN2, MAPK8IP3, SQSTM1, GULP1, RALGAPA1, KCND3, HS3ST2, LEF1, SMTN, COL16A1, B4GALT3, EXPH5, AP5M1, BLVRB, FRY, SLC7A5, SLC20A1, ZCCHC8, HOXB2, LCP1,
SLC6A15, DDX39A, NID2, E2F2, TRIB3, SPON2, CYP1A1, GPATCH8, LCK, COL2A1, SLC2A1, HLA-DQB2, EPB41L3, XYLT1, AHNAK2, DHRS7, MAGEA6, BEX1, SERPINF1, AMPD3, SERTAD2, PLEKHM1, ALOX5, CHAC1, TFPI2,
PTK2, TIPARP, SLC26A2, SMYD3, STAB1, MFAP2, HECTD4, NPY, FGA, SECISBP2L, IPO13, GABBR1, SSBP2, CYFIP2, PFKM, SNX7, SRD5A1, MCOLN1, FAP, KDM5D, TBC1D16, CLIP2, ATP2B4, NBEA, UBE3B,
DMPK, SCN3A, LAPTM5, RXRA, SUCO, BGN, ADAM23, LSP1, RAB8A, FZD2, AZGP1, DNAJB2, MICAL2, DCT, HIPK1, AHCYL2, FLG, PSMD2, MZB1, GPER1, BNC2, PPFIA1, HMG20B, PXN, BPIFA1,
PCOLCE, GDF15, RBM26, MAGEA3, CFB, WFDC2, CP, NPIPA1, SRPX, RHOB, HMOX1, CD55, ALDH2, MUC5B, SLC7A7, KLHDC10, FADS2, RAMP1, RPL10, CA12, CEMIP, LPAR2, CD8A, LGALS3BP, ANK2,
RAB6B, ITGB1, MMP2, TSPAN5, DCLK1, INPPL1, ABCC5, SOX11, HSPA6, NPR2, METTL17, CXCL1, SERPINB2, SERPINA5, NAMPT, SLC75A1, MYO1D
